OTX2 KO MOUSE GSE27630 CREEDSID GENE 78 DOWN
Mus musculus (genes given as human orthologs), ChEA3 benchmark signatures

Content: genes that go down after a single transcription factor is knocked out, knocked down or overexpressed (GEO study)

Genes (319):
SLC37A2, ZMYND10, STX3, DYNLT2B, E2F7, CALML4, SLC35G3, AASS, AK7, TMTC1, SPEF2, DRC1, TMEM237, TMPRSS11A, BBS1, ABCG5, SLC5A6, AK8, CLU, SLC16A2, TC2N, RD3, DOCK9, PTGDS, SGMS1,
ATP2B2, SPAG17, CEP152, CFAP263, COL4A4, OPTN, DRC9, BDH1, CDS1, PDC, CFAP144P1, TCFL5, BBS5, EFHC1, DYDC2, RILP, SLC22A8, UCP1, SLC4A2, FGF12, MAMDC2, MYO7A, ATP2B3, WDR17, MITF,
OLFML1, SAXO6, CFAP184, ARMC3, ME1, TTC39A, MFRP, ITPR1, RLBP1, DNAJB13, ACAA2, TSNAXIP1, INTS12, ADAMTS5, DRC8, SLC29A4, TRPM3, CFAP45, NQO1, SLC39A12, GDF5, SNTB2, OTOR, CFAP52, KCNJ3,
CCP110, TEKT5, DAPL1, DYNC1I1, MYO5B, SNAP91, RNF152, TEKT4, PLPPR4, GCA, KCNV2, MORN5, SGK3, SLC4A5, MPP4, CEP128, PNMA1, GALNT7, PPP1R42, HFE, SAXO4, ADORA2B, GLB1L2, DLGAP1, EFHB,
CFAP53, LRRK2, TSPAN33, OCLN, LRRC46, GAS2L2, LRRTM3, TMEM108, NEGR1, AQP1, CDR2, CFAP54, SOSTDC1, CFAP69, TLL1, TRHDE, ATP1B1, PCNX1, L1TD1, BRWD3, WFIKKN2, COL8A1, PITPNM1, SPA17, TOX,
PIK3AP1, IQUB, CCNO, PPP1R36, PRKCQ, DEUP1, VLDLR, CNTN1, CSGALNACT1, BBOF1, EMB, VWA3B, DNALI1, RAB20, RPRM, EFCAB12, CCSER1, TNFSF9, CEP162, UGT1A10, PWWP3B, PDE6C, NPNT, NEK5, MUC15,
CCDC126, SULF1, TUFT1, KCTD8, ABHD3, TSPOAP1, KATNAL2, SLC4A10, UBE2U, ASB17, SLC24A1, ERMN, RSPH4A, SLC7A10, A2M, MANSC1, RTN4RL1, ENKUR, DYNLT5, CCDC39, LPCAT2, NR1I4, BCO1, STK33, CCDC146,
ACAD8, GALNT13, DPY19L2, PCP4L1, TBC1D9, B4GALT6, S100A9, CCDC85A, SVOPL, SV2B, DLEU7, PAQR9, SLC23A2, TTC9, SGK1, SLC25A13, SLC6A15, IGFBPL1, PMCH, SLC16A9, PLBD1, DNAI3, HTR2C, MYB, MYO16,
RSPH9, AIFM3, RAB15, COX6B2, SLC31A1, LMO1, SPAG8, FAM167A, FAM81A, GBE1, VAT1L, PNCK, PPP1R3B, CRHBP, GSTCD, STRIP2, CRB3, SYT9, SMIM1, SEMA3C, STEAP1, CERS4, SOWAHC, SLC16A10, PRDM16,
PPIL6, LRRC23, PON1, ITPRID2, TBC1D2, TENT5A, ARSG, PRKAA2, MYCBPAP, MYRIP, AMER2, MRAP2, TRABD2B, RDH5, SPATA4, TMEM72, RSPH1, FHAD1, DCAF12L1, CROCC, FANCD2OS, HDC, SLC2A12, PLAAT1, SHANK2,
PSD2, DHDH, MOSPD1, COL9A3, PRPS2, ABCA4, STOX1, SPATA18, TACR3, MEIG1, PENK, MYH14, FOLR1, SPAG6, KCNJ13, PIP5K1B, ACSL4, ARL6IP1, STEAP2, KLK4, CADPS2, NPR3, KCNE3, GTSF1L, FAM171B,
TEKT1, SPAG1, ESM1, TMEM107, RIIAD1, BAIAP2L1, DDIT4L, HSPB6, SHISA2, LMX1A, TRPV4, OOEP, MLF1, PCOLCE2, PRR32, IL33, GPM6A, NEK2, TTC29, MIP, EPHX1, ORAI2, SEPTIN4, CLYBL, STIM2,
CLIC3, SGMS2, SEPTIN10, GLDC, FOXJ1, ELOVL7, MAK, SAG, OTUD1, ATP11C, RETSAT, CLEC18A, COL4A3, DRC2, SLC66A3, PLCH1, RSPH10B, LRRC3B, PPFIBP2
